CYP19A1
Homo sapiens, Harmonizome dataset LINCS L1000 CMAP CRISPR Knockout Consensus Signatures

cytochrome P450, family 19, subfamily A, polypeptide 1. This gene encodes a member of the cytochrome P450 superfamily of enzymes. The cytochrome P450 proteins are monooxygenases which catalyze many reactions involved in drug metabolism and synthesis of cholesterol, steroids and other lipids. This protein localizes to the endoplasmic reticulum and catalyzes the last steps of estrogen biosynthesis. Mutations in this gene can result in either increased or decreased aromatase activity; the associated phenotypes suggest that estrogen functions both as a sex steroid hormone and in growth or differentiation. Alternative splicing results in multiple transcript variants. [provided by RefSeq, May 2014] (NCBI Entrez Gene Database, 1588)

Link: https://ncbi.nlm.nih.gov/gene/1588
Set type: gene perturbation
Association: gene-gene associations by differential expression of gene A following perturbation of gene B
Measurement: gene expression by L1000 assay

Increased expression (250):
ADO PHLDA1 SORL1 CXCL12 ALCAM TACSTD2 ARG1 C7 S100P S100A12 TARP TCTA SERPINA1 BEX1 SH3YL1 CLEC11A QPCT LAMP3 EGR2 SRD5A1 HERC5 CDC42EP3 STK10 NPIPB3 MPO
ELANE FCN3 MS4A3 SLC1A1 TFF1 ANXA6 ALDH5A1 FGF13 PCTP ACSL1 LTF ISG15 NFATC3 CEACAM6 EPCAM LGALS3BP GREB1 GCH1 CCL5 RET RBM34 XPO7 DIAPH2 DEFA4 HAL
SPARC NCOA3 NRBF2 ADD3 IFI27 HOXC6 ESRP1 F5 ANO1 NKG7 AZGP1 LAMP5 GSTP1 C9 IGF1 EEF1A2 CX3CR1 KLK6 CST7 NEFH MFAP3L ZNF267 POU4F1 RFC5 TLE4
RNASE3 MSLN LYST MLPH FBP1 GOLGA8A AZU1 TRIM14 IMPDH2 SLC6A14 MMP8 WNT5A CST1 GPM6B SPINT1 SLC18A1 COLEC11 HSD17B6 PPM1H OAS3 CYP4B1 RNASE2 COL10A1 LDB2 TNS1
SLC5A6 CHST15 CSTA CRABP2 ABCA12 TFAP2C ELF5 GUCY2C FCN1 CEACAM8 HYOU1 INTS6 ACOT7 CD81 EDNRA FLNA GANAB MBOAT2 RNF125 WT1 TAF1D SMC1A ADAT1 CRISPLD2 NEBL
COCH LAMP1 TRIM58 IFIT1 PRTN3 BAZ1A MID1IP1 KDM3A GOLGA8H ZNF652 PSPC1 ADAR CH25H MSMO1 PDZK1 CLC NUSAP1 MSMB EIF5A RAPGEF5 PTK6 SCNN1A LY6E MYO1C PDLIM2
HOPX DNAJA3 SELL COPS7A VAMP1 DYSF APMAP UBE2G2 TCN1 CA2 RAB25 CHEK1 SIDT2 ASAP1 HMGCS1 KBTBD11 HPGD CUX2 SFTPC PROM1 ARID4A SCUBE2 GALNT3 CTSG KLRC3
ACAA1 FNBP1 TNFAIP3 VCAN EIF2S3 PQBP1 FXYD3 AHSP PAH BIRC3 EHHADH XPNPEP1 EXPH5 AKR1D1 SLC25A37 ACAT1 PXDN GYG1 MNDA LHFPL6 F9 CYP2C8 RASSF2 RALGPS2 MPHOSPH8
SYT1 DHRS2 ESR1 FXYD6 PCSK6 SRPRA PSAP BPI MX1 MARF1 DPYSL3 CEP15 SLC25A6 BCAS1 PLP1 VCAM1 CCNB1IP1 EIF4A1 TPBG ABCA3 IFI6 THBS2 GATD3 OLR1 CTSW
SGPL1 ANXA10 ECPAS ADAM12 PEBP1 CPOX CD36 ACTA2 CRIP1 SLC27A2 C5AR1 SERINC5 ARCN1 DDT PNPLA3 FA2H CHMP2A MRPL36 FAR2 CYP4A11 OGN OGDHL IFIH1 MYBPC1 CCNB2

Decreased expression (250):
FCGBP, TIMM22, PLA2G2A, ADAMDEC1, ALDH1A1, MMP12, PERP, ASPH, CD320, REG1A, POSTN, AKR1C3, CLEC2B, CLCA1, GNG11, S100A2, DUOX2, F2RL1, AKR1B10, RNPS1, TM4SF1, COLEC12, TSPAN12, CHAC1, PIGR,
PDLIM4, PMP22, MECOM, ECI2, PCK1, IGFBP5, SPINK1, NRCAM, PRKAR2B, MAOA, CEACAM7, SPRY1, MDFIC, CXCL14, CCN2, AGAP1, ZEB1, TMEM14B, PLOD2, HPGDS, H1-2, REG1B, FOXF2, CIDEC, CARMIL1,
HSPB1, PEG10, EMP1, MT1X, LPAR6, TGFBI, CNN3, TFPI, CP, CASP10, AKR1C1, H2AZ2, AKR1B1, IPO13, NEDD9, GBP2, SELENOP, PLIN1, CXCL8, FST, SERPING1, ADAM9, PDGFD, RNASE1, WTAP,
BEX4, SIRT3, VSIG4, CD163, CA12, IL1R1, FTH1, CALR, ANPEP, CTSZ, FZD6, GSTM3, MUC4, SELENOF, FGFBP1, CRLF1, MT1F, MT1G, RARRES1, GUCA2A, MUC13, HERPUD1, PTP4A3, GJA1, CLTB,
HEBP2, DAB2, ADORA2B, CXCL9, REG3A, CFI, NYNRIN, SLC29A1, SOD2, PTP4A1, CD14, PFN2, FLOT1, MLLT3, MIR22HG, MUC2, CLCA4, TCEAL9, LPAR1, GPA33, MT1H, GLS, AKR1C2, CNPY3, UGT2B17,
FBN2, TMT1A, CALD1, ZMIZ1, LGALS4, SPINK4, EFEMP1, TIMP3, MKNK1, TXN, P4HTM, MT1E, MET, NIPSNAP2, ATP6V0E2, ABHD14A, CYP17A1, ZG16, CNTN1, MS4A12, PECR, KCNJ2, HSPB6, NCKAP1, COL15A1,
FABP1, SIK1, SSX1, MGP, SLC26A2, PI3, SLC26A3, CDKN2C, C3, SKIC2, TPM4, BTG2, TULP4, ATP2B1, FOXF1, SERPINB8, CRIM1, VEGFB, CDK2AP1, LOX, MT1M, CTSK, FBXO3, ATF3, PGGHG,
RUBCNL, IFNAR1, EHD2, SDC2, IKBKE, MXRA5, STAB1, ITM2A, GNA11, GCG, PDCD10, CTDSP2, JCHAIN, GNG12, TMEM14A, BTF3P11, EVI5, JUNB, PAX6, LHFPL2, CD2AP, VIL1, LXN, LGALS2, PPP1R1A,
SERPINF1, MEP1A, ZSCAN18, TNC, KRT17, TPSAB1, P2RY14, TSPO, LGALS13, EMID1, GBE1, TIMM44, DOK5, TNFSF4, TRAM1, ACKR3, ALDH2, PIR, DEK, MCTP1, DPP4, PPP1R14D, CD2, WSB1, MXRA8,
MBOAT7, KRT10, PALMD, TM4SF20, SSBP2, EDN1, NPEPL1, ELL2, NDRG1, LYRM4, OPHN1, TCTN2, CTNNB1, GNAO1, CD48, MT2A, MMP10, CD74, CXCL10, SNAI2, SATB2, ABHD3, FADS3, CORO2B, PDIA4
